# Nevirapine_NCI-H1792

Organism: Homo sapiens
Source: Harmonizome dataset Tahoe Therapeutics Tahoe 100M Perturbation Atlas
Set type: drug perturbation
Association: gene-drug perturbation associations by differential expression of gene following drug perturbation
Measurement: gene expression by RNA-seq

Nevirapine perturbation in NCI-H1792 cell line (Tahoe Therapeutics)

Increased expression (100):
ITPR1, MEF2A, FAM13A, IGFBP3, GRB10, USP3, ERO1A, DDIT3, UBR5, WAC, HILPDA, FN1, ABCA1, ATP13A3, RUNX2, RPL3, RBPJ, NDRG1, RPL35A, KDM3A, GNPDA1, ESYT2, PTTG1IP, NUP58, HNRNPU,
ANKRD11, SSBP2, PIAS2, UBA6, ZFAND3, DYRK1A, PSD3, PTPN12, HELZ, TRA2A, NPEPPS, QKI, AP3S1, BCAT1, RIOK3, KMT2C, KDM6A, SERPINE2, SLC5A3, CCNL1, RAI1, GARS1, DDIT4, JARID2, CDC73,
HMGA2, ALDH1A3, EPS8, FXR1, MYO1B, HNRNPH1, MAP4K5, CCDC200, KCNMA1, DHX15, PLEC, MMAB, RAB8B, RNF145, HNRNPA2B1, PPP2R2A, LRRC8C, HNRNPD, TMTC1, PSMD14, SUN1, ERRFI1, PFKFB4, TPD52, PTK2,
YWHAQ, PDPK1, MAFK, FHIP1A, CD109, UBQLN1, MAT2A, PPARG, NUMA1, CHD1, RNASE3, PLIN2, HNRNPA3, STAM, PDGFC, SLMAP, PAG1, SLC35A3, HERC3, BCLAF1, ADAM17, CYP1B1, RAB6A, BNIP3L, PPP1R15A

Decreased expression (100):
GAPDH, VIM, CD44, UBC, HSP90B1, EFNA5, SIPA1L1, PCBP2, TMSB10, CD55, PDE4D, PITPNC1, MT2A, FNDC3B, USP34, P4HB, PABPC1, AHNAK, TM4SF1, LOX, ITGA2, DSCAM, KDM2A, CTNND1, OSMR,
DOCK5, EEF2, RBMS3, HSPA5, ARHGAP5, HIF1A, BASP1, MYC, AKAP12, PDIA4, PTMA, NCOA7, TGM2, ENO1, PHLDA1, CXCL8, SMAD3, CALR, NAV2, ZBTB20, OS9, EGFR, GLCCI1, IMMP2L, CANX,
NRP1, STC1, PARP14, ECE1, FAM107B, TFPI, KYNU, ASPH, VMP1, IFI16, RPS27A, NR3C1, ATF7, ANTXR2, SAMD4A, BPTF, LMAN1, HIVEP2, AKAP9, TBC1D8, AKAP13, RPLP1, KIAA1217, MIB1, GPRC5A,
HDLBP, ZC3H12C, ATXN1, RPS8, WWTR1, APP, GFPT2, FLNB, FNBP1, EHBP1, MAP4K4, PPFIBP1, RPL23, BMAL2, PALM2AKAP2, GALNT2, TUT7, ACTR2, NPC1, ATP2B4, MAGI2, NHS, BCAS3, MEIS1, ANGPTL4
